Organism: Homo sapiens
Source: Harmonizome dataset Tahoe Therapeutics Tahoe 100M Perturbation Atlas
Set type: drug perturbation
Association: gene-drug perturbation associations by differential expression of gene following drug perturbation
Measurement: gene expression by RNA-seq

Increased expression (100):
PCBP2, CRIM1, EIF4G1, CCN2, POLR2A, HSP90AB1, POTEF, CEP192, XPO1, TPM3, SLC2A3, CCNL1, ZNF292, YAP1, PABPC1, SMC4, PCM1, ZNF638, FXR1, EEF2, USP34, HNRNPH1, LUC7L3, ERO1A, RBM39,
BRD2, YBX1, DST, HNRNPA2B1, PUM2, HSPA9, EIF4A2, HUWE1, VMP1, TRIO, ECT2, BIRC6, GSK3B, YEATS2, P4HB, HNRNPU, TBK1, RBM25, EIF4G2, SFPQ, AKAP9, HIVEP2, RERE, TOP2A, PTMS,
CCDC88A, PHC3, WWOX, KDM2A, PRRC2C, EPHA6, HELZ, PRKCI, HNRNPA1, KMT2D, RPL3, IGF2BP3, ANKRD28, ARF4, EEF1A1, PSME4, PSMD11, CHD1, TPR, EIF4B, EZR, SREK1, PHLDA1, CTNND1, MKI67,
SRRM2, FUS, UBA6, ALDH1A1, SPATS2, RRM2, KTN1, WDR43, CKAP5, DYRK1A, MATR3, EIF3A, TENT4A, KMT2E, SMC1A, DYNC1H1, CPOX, CRISPLD1, MED13, ATP11A, SNCA, SMYD3, OGA, P4HA1, SMG1

Decreased expression (100):
- SEMA3A (semaphorin 3A)
- VIM (vimentin)
- GAPDH (glyceraldehyde-3-phosphate dehydrogenase)
- HMGA2 (high mobility group AT-hook 2)
- TMSB10 (thymosin beta 10)
- EHBP1 (EH domain binding protein 1)
- PDE4D (phosphodiesterase 4D)
- SERPINB2 (serpin family B member 2)
- TPT1 (tumor protein, translationally-controlled 1)
- MYL12B (myosin light chain 12B)
- ZNF804A (zinc finger protein 804A)
- CUBN (cubilin)
- IFIH1 (interferon induced with helicase C domain 1)
- PCDH7 (protocadherin 7)
- ASPH (aspartate beta-hydroxylase)
- BCHE (butyrylcholinesterase)
- TM4SF1 (transmembrane 4 L six family member 1)
- CLDN1 (claudin 1)
- TFPI (tissue factor pathway inhibitor)
- PITPNC1 (phosphatidylinositol transfer protein cytoplasmic 1)
- RASAL2 (RAS protein activator like 2)
- STARD4 (StAR related lipid transfer domain containing 4)
- RPS24 (ribosomal protein S24)
- NABP1 (nucleic acid binding protein 1)
- NHSL1 (NHS like 1)
- HSPA5 (heat shock protein family A (Hsp70) member 5)
- GNB1 (G protein subunit beta 1)
- MYL12A (myosin light chain 12A)
- RPL26 (ribosomal protein L26)
- RPLP0 (ribosomal protein lateral stalk subunit P0)
- ANKRD12 (ankyrin repeat domain 12)
- VTI1A (vesicle transport through interaction with t-SNAREs 1A)
- INTS6 (integrator complex subunit 6)
- RPL34 (ribosomal protein L34)
- MTAP (methylthioadenosine phosphorylase)
- PTMA (prothymosin alpha)
- ROBO2 (roundabout guidance receptor 2)
- RPL19 (ribosomal protein L19)
- PCDH9 (protocadherin 9)
- ACTG1 (actin gamma 1)
- SMURF2 (SMAD specific E3 ubiquitin protein ligase 2)
- RIMS2 (regulating synaptic membrane exocytosis 2)
- CUX1 (cut like homeobox 1)
- S100A10 (S100 calcium binding protein A10)
- EIF4G3 (eukaryotic translation initiation factor 4 gamma 3)
- GNAS (GNAS complex locus)
- NLGN1 (neuroligin 1)
- ITGA2 (integrin subunit alpha 2)
- EIF1 (eukaryotic translation initiation factor 1)
- L3MBTL4 (L3MBTL histone methyl-lysine binding protein 4)
- DCBLD2 (discoidin, CUB and LCCL domain containing 2)
- SYT1 (synaptotagmin 1)
- MSRB3 (methionine sulfoxide reductase B3)
- NAP1L1 (nucleosome assembly protein 1 like 1)
- RPL35A (ribosomal protein L35a)
- MTHFD1L (methylenetetrahydrofolate dehydrogenase (NADP+ dependent) 1 like)
- S100A6 (S100 calcium binding protein A6)
- SRGAP1 (SLIT-ROBO Rho GTPase activating protein 1)
- EPHA5 (EPH receptor A5)
- RPS8 (ribosomal protein S8)
- RPL23 (ribosomal protein L23)
- RPL9 (ribosomal protein L9)
- KLF6 (KLF transcription factor 6)
- MMP12 (matrix metallopeptidase 12)
- RPL31 (ribosomal protein L31)
- KRR1 (KRR1 small subunit processome component)
- ERC1 (ELKS/RAB6-interacting/CAST family member 1)
- DNAH14 (dynein axonemal heavy chain 14)
- RPS3 (ribosomal protein S3)
- RPL37 (ribosomal protein L37)
- RPS27A (ribosomal protein S27a)
- RPL27 (ribosomal protein L27)
- RAB10 (RAB10, member RAS oncogene family)
- SLC38A2 (solute carrier family 38 member 2)
- PCNX4 (pecanex 4)
- FAM110C (family with sequence similarity 110 member C)
- CDH12 (cadherin 12)
- LRRC23 (leucine rich repeat containing 23)
- NACA (nascent polypeptide associated complex subunit alpha)
- BRI3BP (BRI3 binding protein)
- SPDYA (speedy/RINGO cell cycle regulator family member A)
- AHNAK (AHNAK nucleoprotein)
- GPATCH8 (G-patch domain containing 8)
- STMP1 (short transmembrane mitochondrial protein 1)
- MDM2 (MDM2 proto-oncogene)
- COMMD10 (COMM domain containing 10)
- RSL1D1 (ribosomal L1 domain containing 1)
- RPS15 (ribosomal protein S15)
- RPL12 (ribosomal protein L12)
- DLC1 (DLC1 Rho GTPase activating protein)
- CDK12 (cyclin dependent kinase 12)
- TRAF3 (TNF receptor associated factor 3)
- RPS20 (ribosomal protein S20)
- RPS25 (ribosomal protein S25)
- RSU1 (Ras suppressor protein 1)
- RPL38 (ribosomal protein L38)
- RPS12 (ribosomal protein S12)
- ARL6IP1 (ARL6 interacting reticulophagy regulator 1)
- R3HDM2 (R3H domain containing 2)
- DIP2B (DIP2 acetate--CoA ligase B (putative))

Gene set: Balsalazide (sodium hydrate)_A-427
Balsalazide (sodium hydrate) perturbation in A-427 cell line (Tahoe Therapeutics)
